# LNC277 A673 knockdown GSE60949

Organism: Homo sapiens
Source: Enrichr library RNA-Seq Disease Gene and Drug Signatures from GEO
Set type: genes differentially expressed between conditions of a GEO RNA-seq study
Resource: http://www.ncbi.nlm.nih.gov/geo/

Up-regulated or higher (497):
ABL2, AC013461, ACTA2, ACTB, ACTG1, ACTN1, ACTR2, ADAM10, ADAM9, ADAR, ADNP, AFDN, AFF1, AFF4, AGO2, AHNAK, AIDA, AKR1C2, ALCAM, AMOTL1, ANKRD11, ANKRD36, ANKRD36C, ANXA2, ANXA5,
AP000769, AP1S2, APC, APCDD1, APP, ARF4, ARHGEF12, ARL2BP, ASCC3, ASH1L, ATF4, ATM, ATP1B1, ATP6AP2, ATP6V0B, ATP6V1G1, ATRX, AUTS2, B2M, BACH1, BASP1, BAZ2B, BCAT1, BGN, BLTP1,
BMP1, BNIP3L, BPTF, C5orf24, CALD1, CALM2, CALM3, CALU, CAMSAP2, CANX, CAPN2, CAPZA2, CASP3, CAST, CBFB, CBL, CCDC50, CCDC80, CCDC82, CCK, CCN2, CD164, CD44, CD59, CD63,
CD81, CDC37, CDC73, CDH2, CDK2AP1, CHD9, CKAP2, CKAP4, CLDN1, CLIP1, CLMP, CLTA, CLTC, CMTM6, CNN3, COL16A1, COL1A1, COL1A2, COL3A1, COL4A1, COL4A2, COL5A1, COL5A2, COL6A1, COL6A2,
COPA, CORO1C, CPLANE1, CRIM1, CSDE1, CSNK1A1, CST3, CTBP2, CTNNA1, CTSB, CTSL, CXCL8, DCHS1, DCLK1, DDAH1, DDX5, DKK1, DLG5, DNAJA1, DOCK7, DPYSL3, DRAP1, DST, DUSP6, DYNC1H1,
ECE1, EEA1, EIF3A, EIF3CL, EIF4EBP2, EIF5, ELK3, ELK4, EMP1, EMP3, EP300, EPB41L2, EPHA4, ERBIN, EZR, F2R, F2RL2, FAM120B, FAM3C, FAT1, FAT3, FAT4, FBLN1, FBN1, FERMT2,
FEZ2, FGFR1, FLNA, FLNB, FLNC, FNBP1L, FNDC3A, FNDC3B, FOSL1, FOXO3, FRG2, FRMD4A, FSTL1, FTH1, FTL, FZD8, GADD45A, GAP43, GARS1, GLIPR1, GNAQ, GNG12, GNPAT, GOLGB1, GORASP2,
GPBP1, GRINA, GSN, H3-3B, HDAC9, HECTD1, HERPUD1, HEXB, HIF1A, HIPK2, HIPK3, HLA-A, HLA-B, HLA-C, HMCN1, HMGA1, HMGA2, HNRNPA3, HNRNPUL1, HOMER1, HSP90B1, HSPA5, IER3, IFI16, IGF2BP2,
IGF2BP3, IGF2R, IGFBP2, IGFBP5, IKZF2, IL1A, IL6ST, IQGAP1, IQGAP2, IRAK1, ITGA5, ITGAV, ITGB1, ITM2A, ITM2B, ITPRID2, IWS1, JMJD1C, KDELR2, KDM5B, KIAA1217, KIF1B, KMT2C, KRT18, LAMB1,
LAMC1, LAMP2, LGALS1, LGALS3BP, LGR5, LIFR, LMO2, LOX, LPAR4, LPGAT1, LRCH1, LRP1, MACF1, MAGED1, MAML2, MAN2A1, MAP1B, MAP1LC3B, MAP4K4, MAP4K5, MAP7D1, MAPK1, MAPK6, MAPRE1, MARCKS,
MCL1, MDK, ME2, MFAP2, MFGE8, MLLT11, MMP1, MMP2, MMP3, MOB1A, MON2, MORF4L1, MRC2, MT2A, MTCH2, MXD4, MYH10, MYL12B, MYL6, MYO1B, MYOF, NACA, NAE1, NAV3, NBL1,
NBPF14, NCOA1, NCOA2, NCOR1, NDST4, NEDD4, NFAT5, NIBAN1, NIN, NOTCH2, NOTCH3, NPC2, NR2F2, NRCAM, NREP, NT5E, NUDT4, OAT, OCIAD2, OGT, OS9, OSBPL8, P4HB, PABPC1, PAK2,
PALM2AKAP2, PAM, PAPOLA, PAPPA, PARP14, PARP4, PAWR, PBX1, PCDH17, PCDH18, PCDH7, PCDH9, PCOLCE, PCYOX1, PDCD6IP, PDGFRB, PDIA3, PDIA6, PEA15, PEG10, PGF, PGRMC1, PHC2, PHLDA1, PI15,
PICALM, PIK3R3, PIKFYVE, PLCG2, PLD3, PLEC, PLIN3, PLOD1, PPP1R15A, PPP1R18, PPP6R3, PRNP, PRRC2C, PSAP, PSG2, PTGFRN, PTK2, PTPN13, PTPRG, PTTG1IP, QSOX1, RAB10, RAB13, RAB18, RAB5B,
RAB7A, RAP1B, RAPGEF2, RASA2, RB1, RCN1, RCN2, RHOC, RIPOR1, RO60, ROCK2, RP11-325O24, RP11-382A20, RPAP2, RPL36AL, RPS6KA6, RSF1, RTN4, S100A11, S1PR3, SACS, SAP18, SATB2, SDCBP, SEC14L1,
SEC31A, SECISBP2L, SELENOS, SEMA3A, SERF2, SERPINB6, SERPINE1, SERPINE2, SERPINF1, SERPINH1, SESN3, SF3B1, SGK1, SH2B3, SH3BGRL3, SHC1, SHMT2, SHTN1, SLC35F2, SLC38A1, SLC38A2, SMAD5, SMG1, SMR3B, SND1,
SNX19, SNX6, SOD2, SOX11, SOX4, SOX9, SPAG9, SPARC, SPATA20, SPCS3, SPTAN1, SPTBN1, SQSTM1, SRGAP1, SRP9, SRSF11, SSBP3, SSR2, SSR3, STAG2, SULF2, SYNE1, SYNE2, SZRD1, TAGLN,
TAGLN2, TAOK1, TARS1, TCF12, TDRD3, TENT5A, TES, TFPI, TGFBI, TGFBR2, TIMM17A, TIMP1, TIMP2, TLE4, TLN1, TM9SF2, TMBIM6, TMEM100, TMEM50A, TMSB10, TMSB4X, TNC, TOMM70, TOP2B, TOX4,
TP53I11, TPD52L2, TPGS2, TPM2, TPM4, TRIM33, TRIO, TSPAN8, TTYH3, TUBA1A, TULP4, TXNL1, UBE2B, UBE2J1, UBXN4, UFM1, UGDH, UNC5B, USP9X, VCAN, VCL, VGF, VIM, VPS13C, VPS35,
WARS1, WASHC2A, WDR1, WNK1, WWTR1, XBP1, XPOT, YES1, YWHAG, ZC3H13, ZCCHC24, ZEB2, ZFHX3, ZFP36L1, ZFP36L2, ZKSCAN1, ZKSCAN8, ZMIZ1, ZNF302, ZNF638, ZPR1, ZYX

Down-regulated or lower (498):
ACAT2 ACTN4 AHCY ALDOA ALYREF ANP32A ANP32B APEX1 ARC ARL6IP4 ARPP19 ASPM ATIC ATP1A1 ATP5F1A ATP5F1B ATP5MC1 ATP5ME ATP5MF ATP5MG ATP5MJ ATP5PB ATP5PD AURKB BCLAF1
BIRC5 BTBD9 BUB3 BZW1 C1QBP CACYBP CAV1 CAV2 CBX5 CCDC34 CCNB1 CCNB2 CCND1 CCT5 CCT6A CCT7 CCT8 CD99 CDC20 CDC25B CDK1 CENPF CFL1 CHAF1A CHCHD10
CHCHD2 CHD3 CHGA CIRBP CKB CNOT1 CNTNAP2 COX4I1 COX5B COX7A2 COX7B COX7C COXFA4 CRLF1 CSE1L CSRP1 CSTF3 CTPS1 CYC1 CYCS CYP4F22 CYRIA DAD1 DAPK1 DCXR
DHCR24 DHCR7 DHX9 DICER1 DNM1L DNMT1 DPYSL5 DTYMK DUT EBP EDF1 EEF1A1 EEF1D EEF1G EEF2 EGR1 EI24 EIF1AX EIF3C EIF3L EIF4A1 EIF4B EIF4G1 EIF5A EIF6
ELOVL6 ENO1 ENSA ENTR1 EPB41 ESD EWSR1 FADS1 FADS2 FARSB FASN FAU FBL FCGRT FDFT1 FGF23 FOS FUS GALNT7 GAPDH GINS2 GMFB GOT2 GPI GSTM4
GSTP1 GTF3A H1-10 H1-5 H2AC16 H2AC6 H2AC8 H2AX H2AZ1 H2BC10 H2BC12 H2BC18 H2BC21 H2BC4 H2BC5 H2BC7 H2BC9 H3-3A H3C10 H3C14 H3C15 H4C14 H4C6 HBA2 HDAC1
HDGF HES1 HINT1 HMGB1 HMGB2 HMGN2 HMGN5 HNRNPA0 HNRNPA1 HNRNPA2B1 HNRNPAB HNRNPC HNRNPK HNRNPL HNRNPM HNRNPR HSP90AA1 HSP90AB1 HSPA8 HSPE1 HSPH1 ID2 IDH1 IER2 IGF2BP1
IGSF10 ILF2 ILF3 INCENP IVNS1ABP JUND KARS1 KAT7 KCNA2 KHSRP KIF22 KIF23 KIFC3 KPNA2 LARP1 LDHA LDHB LINGO1 LMNB2 LOC102724560 LRPAP1 LRRC75A MACROH2A2 MAT2A MAZ
MCM3 MCM4 MCM5 MCM7 MDH2 MIF MKI67 MRPL12 MRPL20 MRPL51 MRPS16 MRPS34 MSC MT-ATP8 MT-CO1 MT-CO2 MT-CO3 MT-CYB MT-ND1 MT-ND2 MT-ND3 MT-ND4 MT-ND4L MT-ND5 MT-ND6
MTATP6P1 MTHFD1 MTRNR2L1 MTRNR2L11 MTRNR2L12 MTRNR2L6 MTRNR2L8 MYBBP1A MYBL2 MZT2A MZT2B NAP1L1 NASP NCKAP1L NDUFA13 NDUFAB1 NDUFB10 NDUFB3 NDUFS6 NELFCD NME2 NONO NOP56 NPM1 NPTXR
NR4A1 NRDC NRSN1 NSD2 NUCLEOLIN NUP62 NUSAP1 OAZ1 OLFM1 OLFML3 OTX2 PA2G4 PAFAH1B3 PARP1 PBK PCNA PCSK2 PCSK5 PDLIM5 PEG3 PENK PFKP PFN1 PFN2 PGAM1
PGD PGK1 PHB1 PHB2 PHGDH PKM PKP1 PLK1 PNN POLD2 POLR2L PPA1 PPEF2 PPIA PPM1G PPP1CC PPP1R1A PRC1 PRDX1 PRDX2 PRDX3 PREX1 PRMT1 PRMT5 PROSER1
PRPF8 PSMA2 PSMA4 PSMB1 PSMB4 PSMB5 PSMB6 PSMC3 PSMC4 PSME1 PTBP1 PTGER3 PTMA PTOV1 PTPN14 RAB1B RACK1 RAN RANBP1 RAP1GAP RBM3 RBMX RBX1 RCOR1 RET
RGL1 RIMBP3C RNASEH2C RNF187 RNPS1 RP11-641D5 RPL10 RPL10A RPL11 RPL12 RPL13 RPL13A RPL14 RPL15 RPL17 RPL18 RPL18A RPL19 RPL21 RPL22 RPL23 RPL23A RPL23AP42 RPL24 RPL26
RPL27 RPL27A RPL28 RPL29 RPL3 RPL30 RPL31 RPL32 RPL34 RPL35 RPL35A RPL36 RPL36A RPL37 RPL37A RPL38 RPL39 RPL4 RPL41 RPL5 RPL6 RPL7 RPL7A RPL8 RPL9
RPL9P8 RPLP0 RPLP1 RPLP2 RPS10 RPS11 RPS12 RPS13 RPS14 RPS15 RPS15A RPS16 RPS17 RPS18 RPS19 RPS2 RPS20 RPS21 RPS23 RPS24 RPS25 RPS27 RPS27A RPS28 RPS29
RPS3 RPS3A RPS4X RPS5 RPS6 RPS7 RPS8 RPS9 RPSA RRM2 RUVBL2 SAE1 SALL2 SCD SCX SERBP1 SET SF3B2 SF3B3 SFPQ SKP2 SLC25A3 SLC25A6 SLC26A2 SMARCA4
SMARCC1 SMC1A SMC4 SMPD1 SNRNP200 SNRPA SNRPD1 SNRPD2 SNRPG SPAG5 SREBF2 SRRM2 SRSF1 SRSF2 SRSF3 SRSF5 SRSF6 SRSF7 SSRP1 STEAP1 STK25 STK40 STMN1 STOML2 STRA13
SUMO3 SUPT16H TCP1 TFRC THY1 TIMELESS TLE5 TMEM109 TMEM258 TMPO TOMM6 TOP2A TPI1 TPM3 TPT1 TPX2 TRA2B TRAP1 TRIM2 TTC3 TUBA1B TUBA4A TUBB TUBB4B TUBB6
TUFM TYMS UBA1 UBA52 UBB UBC UBE2D3 UBE2S UCHL1 UGT3A2 UQCR11 UQCRB UQCRH UQCRQ VARS1 VBP1 VDAC1 XRCC6 YBX1 YWHAE YWHAQ ZNF664 ZNF704

Study: GSE60949
